CPC014 HT29 6H-hy-70044-10.0
Homo sapiens, Enrichr library LINCS L1000 Chem Pert

Set type: genes differentially expressed after treatment with a drug or compound
Resource: https://clue.io/

Up-regulated or higher (84):
MEIS3P1 APOOL TBC1D31 GP9 HIGD1B XPNPEP3 BCL7C ACSF2 HK1 MTMR7 ANKRD27 C5 TCP11L1 CAPN10 DHRS12 CCR1 ABI2 PPFIBP2 DLGAP2 CBLL1 SNCA ARHGAP28 COCH LOXL3 CA12
HSPA1L CCND2 MAP2K2 NCR3 BFSP2 ADH5 OXCT1 DAPK1 IFNGR1 NOTCH1 CEP104 ZNF91 HNRNPA3 AICDA CLCN7 FAM163A BIRC2 CLEC4A EI24 CUL4A CCL25 ENPP1 EIF4G3 DCAF11 ADCY3
CD40 CD2BP2 APOE ATXN2L KCNK5 DSG2 AIRIM BIN3 MTF2 P4HA2 EPOR KIF3B CCKBR WIPI1 DYRK2 SKP1 CALD1 ETV2 APIP CAPN9 INF2 ODR4 LINC03124 BBIP1 JUN
NBR1 ATP6V0A1 TRIM13 BTF3P11 ACOX1 BMP2 EBP GTF2H3 NAXD

Down-regulated or lower (82):
MACF1 C2 RFX5 HAUS5 BAHCC1 GRAMD4 DNM2 DDIT4 NPRL2 JPT2 DPP6 FTCD TSPAN4 CDK5RAP3 H2AC16 ARL6IP1 SPDL1 EN1 FBXO9 FGF5 CEP57 AP2S1 EED FASLG DSCC1
CADM4 CARMIL1 DYNC1I1 URI1 CDC42EP2 GAS2 GABRE FAM149B1 AIP NRIP2 LPGAT1 FGA EDA CEP290 CASP3 CCL5 NCK2 AGFG2 AURKA OR2W1 CDC7 APOC2 TMEM242 MRPL19 HS3ST1
SH3BP5 GBP1 BBIP1 RAB11FIP2 PRR15L FAM50A ADM BCLAF1 FKBP4 CYLD CBS HIF1AN ALX3 ABHD2 B4GALT4 AIM2 NRIP3 AKR1B1 SESN1 CUL3 NOS3 DRC4 EPO FNBP1 CD6
KLHL21 MTCL1 ASAH1 GRM2 SMNDC1 TIMM9 HLA-DRA
